Organism: Homo sapiens
Source: CM4AI KOLF21J CRISPRi Gene Perturbation Atlas, Harmonizome

Up-regulated genes (289):
ABCA10, ABCA13, ABCA4, ABCC9, ACP4, ACSL5, ADA2, ADCY2, ADGRF4, ALOX12, ALX1, AMN, ANKRD65, ANKS4B, ANP32A, AQP1, ARHGAP21, ARSH, ASPG, ASTN1, ATP13A4, ATP5MGL, ATRX, BAG1, BCAS1,
BFSP2, BMX, BOLL, BPIFB1, BSND, C10orf105, C8orf48, C9orf43, CACNA1C, CAPN14, CAPS, CATIP, CATSPERH, CBX4, CCDC38, CCDC47, CCDC51, CCDC68, CCDC9B, CCNB3, CCT6A, CD38, CDK5R1, CDKN2B, CETP,
CFAP119, CFAP95, CHPF, CHRNB3, CHST8, CLDN14, CLDND2, CLEC18B, CLEC1A, CLXN, CMC2, COA3, CRYBA1, CSGALNACT1, CXCL14, CXCL16, DAND5, DCHS2, DCP1B, DHRS9, DNAAF8, DNAH10, DNAI2, DOCK1, EDN2,
EPYC, ERAS, ERFE, ESAM, EXOSC8, F3, FA2H, FAM177B, FAM240C, FAM90A26, FBXO39, FGF7, FLOT2, FNDC9, FOXI2, FUT6, FZD1, GABRG1, GARIN1A, GATD1, GCLC, GCNT3, GCSAML, GDA, GDNF,
GDPD4, GFAP, GJD3, GLIPR1L2, GLUD2, GNG8, GOLGA7B, GPR150, GPRC6A, GTPBP1, GTSF1, H3C14, HAL, HARS2, HEPACAM, HIVEP2, HOATZ, HRH3, IER5L, IGFLR1, IGFN1, IPPK, IQCB1, ISYNA1, ITGA9,
ITGAM, ITK, KCNE2, KCNK15, KHDRBS3, KLF2, KLHL10, KLK6, LDB1, LGALS2, LGR5, LMX1B, LOC124904542, LONP2, LRFN2, LRRC14, LRRC3, LRRC74B, LTBP1, MCM3, MDM2, MEIG1, MOGAT3, MORN5, MPC1,
MRLN, MRPL16, MSMP, MYL7, MYOM3, NAA11, NEURL4, NFAM1, NGEF, NIPA1, NLRP10, NPIPB5, NPPC, NPR2, NR4A3, NTRK1, NUTM2B, OC90, OGFOD2, OR10AG1, OR14J1, OR1C1, OR2A1, OSGIN1, OXGR1,
P2RY4, PALLD, PAX5, PCDHA11, PCDHGA8, PDCD6IP, PDE1A, PDZD9, PECR, PELI1, PHF24, PI15, PIWIL3, PLA2G10, PLA2G5, PLAAT2, PLCH2, POU4F1, PPP1R17, PRB4, PRDM13, PRH2, PROP1, PSORS1C2, PSPN,
PTCH2, PTGR1, PTPRM, PWP1, RAB3D, RAB40AL, RAD51AP2, RAMP3, RAPGEF4, RASA4B, REC114, RFESD, RNASEL, RNF216, RPL3L, RPS13, RSPO3, SCARA5, SCARF1, SCNN1G, SCO2, SDHB, SDR42E2, SEC61B, SEMA6A,
SEMG1, SERPIND1, SGCG, SIDT1, SLAMF7, SLC25A19, SLC2A6, SLC30A2, SLC30A8, SLC37A2, SLC46A3, SLC5A7, SMCO2, SNRPD2, SNURF, SOWAHB, SPAM1, SPARCL1, SPATA9, SPMIP8, SPON2, SPP2, SPRR2F, SRBD1, SRP54,
SUMO2, SYNE3, TAF9B, TAS2R20, TERB2, TERF1, TEX35, TFAP2E, TICAM1, TLDC2, TMCO6, TMEM150A, TMEM150B, TMEM204, TMEM80, TMPRSS11A, TNFRSF13C, TNFRSF14, TNFRSF1B, TP63, TRIM17, TRIM7, TSPAN4, TSPAN8, TTC13,
TTC27, UBN1, UBXN10, UGT2B7, USP50, VSNL1, WNT9A, ZAP70, ZBTB18, ZGPAT, ZNF503, ZNF780B, ZNF831, ZSCAN1

Silenced gene: MTDH
